# AKT1.CHEK1.GAK.GSK3B.LCK.MAPK1.MAPK10.MAPK11.MAPK12.MAPK14.MAPK8.MAPK9.PRKCA.RAF1.RIPK2.ROCK1.RPS6KB1.SGK1.SRC CPC002 HA1E 24H:BRD-A37704979-001-04-0:10

Organism: Homo sapiens
Source: KEA3, L1000FWD kinase drug targets library
Content: genes that change under drugs that target the kinase (L1000)

Genes (455):
PBLD NKX3-1 CA9 ABCG2 TES SHMT2 IFI27 SCD LGR5 RPN2 BST2 GANAB EIF4A1 PDGFRL SFRP4 HES1 KRT17 STC2 CD59 PLEK LIMCH1 ATP8B4 PBX1 ACTG2 HSD11B1
PLAT DNAJB2 PDLIM3 ZMYND8 COBL TMEM45A SCD5 NRGN ABCC1 GGH PIP SELE GYG1 EDNRA COLEC12 KLHL23 FERMT1 KRT7 SMG7 PSMD10 FKBP14 GSAP DLC1 RAPGEF5 ACAT2
MAOB CD200 NNMT ALDH2 COL4A5 ZNF160 PGK1 TNFAIP6 KCNN4 CXCL1 ARF3 CAPRIN1 CHAC1 HOXB2 HSPH1 DYNLT1 PFKP SPINT2 SLC35E1 H2AZ2 IKZF1 COX17 PLOD2 VAT1 UBB
TAL1 RAI14 SEL1L3 NQO1 ACSM3 KDM5D ISG15 NAV2 RAMP3 IL1R2 MFAP3L PLXNC1 EGFR PSTPIP2 WNT5A RNASE1 S100A8 TMC5 LY6E FLG PTGES LPP STC1 GSE1 SRC
RHOBTB3 COL9A2 LAMP3 FOXC1 PSMB8 P4HB ELF3 COL4A1 IFIT5 FADS1 TUBB2A BHMT2 ZNF652 HAPLN1 AMFR SORBS2 DBT EIF2AK1 AIM2 PLVAP CNPY2 SYNM PECAM1 CA12 DHCR24
CDC42 HK2 PCBP2 TMBIM6 RAPGEF2 SLC16A3 MAOA SYNCRIP VPS13C HAT1 NFIB HSP90B1 SLC39A14 RAB29 TNFAIP2 POLR2I ARHGAP15 SERPINA1 SVIL CCT2 MCUB CCL5 ASPN TSEN2 WLS
HNRNPH1 PIGP PMEPA1 GPX3 NXN RCAN2 TIMP3 ANKRD28 ABHD3 MSR1 GSN GNG12 SLCO3A1 NPR3 EIF1AY CXADR MATN2 PRKAR2A LAMP2 PCBP1 ENPP2 AEBP1 TOR1A TMEM164 BNIP3L
MCL1 ATM CASP2 SYNE3 SLC35G2 TXNIP NPY1R NLGN4X MUC5B DCLK1 KLF6 MMP10 NEFL TNFRSF11B MMP9 NDUFA13 SORL1 MTCL1 GSTO1 DUSP5 KRT14 PMP2 CD69 CX3CR1 GPI
SQLE DHCR7 SCRG1 NPTX2 COMP ALCAM PLD3 TCN1 IFITM1 FYN ADM CPNE3 HMG20B PYCARD FLT1 STON1 DSE ZNF665 VEGFA SERPINE2 SGCE CAV1 PITX2 KCTD12 GBE1
GPR37 DPP4 NTRK3 CLIC3 S100P RTN1 NOTCH2NLA TACC2 QPCT PRF1 HEY1 ANPEP TUBB2B XBP1 GLUL CLCA2 RPS6KA5 SDC2 PTPRO EPHA4 NEAT1 GSTA1 IER3 CTSZ ELMO1
MX1 SPCS1 PCSK6 BAG2 NR2F1 SSR4 TRAF1 PTPRF NDRG1 IFI44L FDFT1 MYH10 NPIPB3 MEIS2 CTDSPL2 RPS4Y1 CEBPB LEFTY1 SPON1 NR2F2 FAM162A IL13RA2 MFAP5 CAPNS1 ZBTB18
DNAJA3 WWTR1 POLR3G GPM6B EGR1 PENK TCF7L2 INSIG1 JAM3 H2BC5 P3H2 CTBP2 UGT2B17 LRRFIP1 IGHM LCP2 LDB2 RHOB VCAM1 C3AR1 IRF9 CXCL3 CYBB FCER2 OAS1
TSPAN5 RYBP OLFML3 CXCL8 TMPRSS3 ADAM9 DIAPH1 JCHAIN PLXNA2 PGAM1 TPM2 NFE2L1 GDF15 THBS2 ITGA6 MEIS1 SLA GZMK SOD2 IFIT1 REPS2 SFRP1 YWHAZ CRYAB TBX3
PDZK1IP1 CAST NRP1 TGFBI CDKN2A P4HA1 HMGN4 SPAG4 KRT6B TRIB2 FBLN1 TSPO CASP8 CD40 CA2 HNMT IGFBP5 INHBA GALNT10 CALM1 SERPINE1 BEX1 PRNP E2F2 SLC7A5
SMAD7 HBB AHNAK2 MBP IGF2BP3 IKBKE IGFBP3 SLC2A1 PAPSS2 SRPX ENC1 FXYD3 KLF4 FOLR1 NSDHL PDE4C EIF5A OLA1 CXCL9 CXCL2 ACP3 GZMA N4BP2L2 NBEA SHLD2
KRT81 LSM5 PTPRZ1 BIRC3 GNE TRDV3 KRT5 FSCN1 ZCCHC24 MEF2C CHL1 EDNRB ADGRE1 ADGRG1 GSTM3 MME MNDA PTPRN2 BNIP3 MID1 GFPT1 PDIA3 STK10 S100A2 CITED2
SNAI2 MAP4K4 PLAAT3 ACLY IRF7 NT5DC2 CTDSPL BTG2 NGRN SACS TMT1A IGFBP2 AMOTL2 CPE TRIM37 NKG7 PLS1 PTPRC CYTH1 FCGR1BP WDR7 TBC1D9B IFI44 MOB1A TNIP1
DDX3Y CELF2 TIMP1 GNAS GPD1L SLC6A8 LGALS8 SORBS1 CILP AMIGO2 DDAH2 COXFA4L2 STAT6 TRD NDUFB8 DENND2D HMOX1 FCHO1 GAS1 KANK2 PEG10 IL1R1 PTMA GPM6A PLPP3
P4HA2 ORMDL2 LGALS3 MOAP1 LOX
